Organism: Homo sapiens
Source: Harmonizome dataset Carcinogenome Chemical Perturbation Carcinogenicity Signatures
Set type: small molecule perturbation
Association: gene-small molecule perturbation associations by differential expression of gene following small molecule perturbation
Measurement: gene expression by L1000 assay

Increased expression (3):
HYOU1, ANO10, RAB31

Decreased expression (7):
PCNA ALDH1A1 PSMD4 PANK2 IDH3B RPN1 S100P

Set: CRCGN015_HEPG2_48H:M10
methylhydrazine sulfate 100.8 um perturbation at 48 h in HEPG2 (Carcinogenome)
